Organism: Homo sapiens
Source: Enrichr library L1000 Kinase and GPCR Perturbations
Set type: genes differentially expressed after knockdown, knockout, mutation or overexpression of the named gene
Resource: https://clue.io/

Up-regulated or higher (300):
AAK1 ABCB8 ACAT2 ACKR5 ACTR2 ADAM11 AIRE AKIP1 AMBRA1 APC ARHGDIG ARHGEF10 ARHGEF15 ARHGEF38 ARHGEF5 ARR3 ASF1A ATG10 AVPR1B AXIN1 BAZ1B BAZ2A BMP10 BNIP2 BRAF
BRSK2 C12orf43 CACNA1I CADM3 CAMK1G CAMK2A CAMKV CAPN1 CASP2 CATSPERB CBLB CC2D2B CCKAR CD40 CD5 CDKN1A CDON CEACAM1 CHRNB1 CHRND CNOT4 CNOT6 CNOT8 COMMD4 COPZ1
COQ8B COX15 CPA4 CRBN CREB5 CREBZF CST8 CTAGE9 CTPS2 CXCL6 CYBC1 CYFIP1 CYP11B2 CYP39A1 DALRD3 DCAKD DEF6 DEFB126 DLG2 DNAAF2 DTWD1 DTX2P1-UPK3BP1-PMS2P11 DUSP13B DUSP21 DYRK3
ECM2 EMC6 EMX1 EP400 EPB41L4A-DT ETNK1 ETV3 EYA3 FAAH FAM120C FAM174C FAM215A FASTK FBXW4P1 FDFT1 FLJ20712 FOXJ2 FOXO3 FST GABRR2 GAD2 GAP43 GBX1 GJB3 GJB4
GMDS GMPPB GNL2 GPER1 GPNMB GPR32 GPRC5D GRK2 GSPT1 GSTCD GSTZ1 GZMM H2BC7 HAP1 HDLBP HERC4 HES2 HMGA1 HMGN1 HSBP1 HSPB2 HTR3B HTR4 HYAL1 IFNA21
IKBKG INPPL1 INTS1 KCNA4 KCNA6 KCNH1 KCNJ14 KCNMB3 KCNQ3 KCNS1 KDELR1 KLHL1 KLK15 KPNA2 LAMA3 LGALS9 LILRA5 LILRB1 LINC00115 LONRF3 LPAR2 LPCAT1 LRIT1 LRRC42 LTBP2
LUZP4 MAPK9 MC5R ME2 MISP MLST8 MORF4L1 MPIG6B MRPL41 MSC MSRB1 MTMR8 MVP MYL12A MYL9 MYO7A MYOC MYT1 NAP1L1 NCOA3 NDST1 NDUFA10 NDUFA13 NDUFB6 NEURL1
NOCT NOS1AP NOX5 NPAS2 NTRK2 OAS1 OR10C1 OTUD4 PAQR4 PARP3 PARP6 PARVB PCDHGA8 PDE4C PDGFA PHLDB1 PLAG1 PMCH POLL POLR3B POU2F2 PPFIA2 PPIL2 PPP1R12A PRKCB
PRPF39 PRR4 PRRG3 PSMA6 PTPN21 RAB4A RAI14 RAP1GAP RBMS2 RBP3 RECQL REST RFX1 RGS6 RHEB RPA4 RPL13P5 RPL17 RPL27A RPL37A RPL38 RPLP2 RPS12 RPS19 RPS27A
RRAS2 RREB1 RRN3 RRN3P1 RRP12 RYR2 S100A14 SARDH SCAND2P SH3GL1 SLC22A11 SLC25A38 SLC30A9 SLC6A7 SMARCB1 SNAPC3 SNX24 SP110 SPATA2L SPCS1 SPDEF SPINT1 SPTBN1 SPTBN2 SRD5A3
SRPK2 SRPK3 STAM2 STEAP1B SV2B SYNGR3 SYNRG SYT12 TAL1 TAOK2 TBC1D10B TBC1D8B TBX2 TCF25 THNSL2 TIMM10 TK2 TMEM258 TMEM80 TNFRSF10B TNNI2 TNNI3K TNPO3 TNXB TP53I11
TPSG1 TRIM27 TRIM52 TSSK2 TUB TWF2 TXNL1 UBTD1 USP19 UTY VPS53 VRK1 WAC WDR48 ZC3H7B ZDHHC14 ZDHHC3 ZNF142 ZNF208 ZNF280B ZNF282 ZNF446 ZNF778 ZNF84 ZSCAN5A

Down-regulated or lower (300):
ABCF1, ACOXL, ADAM2, ADAM22, ADAM3A, ADAMTSL2, ADCY10, ADGB, AGBL3, AIPL1, ALDH4A1, ALKBH4, AMDHD2, ANKH, ANKLE2, ANXA2P1, AP4E1, ARFGEF1, ARMC8, ASB4, ATAD2B, ATP1B4, ATP6V0A2, AURKB, BCL2L11,
BIRC3, BPESC1, BRD7P3, BTC, BTF3P11, C13ORF41, C5AR2, CACNA1G, CASS4, CC2D1A, CCDC144A, CCL11, CCL8, CEP57, CEP76, CLCA3P, CLDN6, CLK2, COPS2, CPVL, CRADD, CRYBB2P1, CT55, CT62, CTLA4,
CUL2, CUTC, CYP2E1, DAGLA, DAP3, DEDD, DENND2A, DLEU1, DLX4, DNM2, DNMT1, DOP1A, DVL3, E2F8, EMILIN2, EMSY, ENOPH1, EPB41L4B, ERCC1, ERLIN1, EXOSC1, FAM135A, FAM13C, FAM224A, FBXL8,
FBXO41, FNBP1, FUZ, GALNT8, GARNL3, GCNT2, GMPR2, GNAT1, GNGT1, GNMT, GORASP1, GPR135, GPR85, GYS2, H2AC15, H3C12, H4C1, H4C6, HAUS5, HCG4B, HESX1, HNRNPA3P1, HOXA2, HPRT1, HRH4,
HTR7P1, ICAM1, IFNA10, IFNA5, IFNW1, IHH, INSRR, IRF2BP1, ITM2B, JPH2, JPT2, KCND2, KCNH6, KIF5B, KLHDC10, KNL1, KRIT1, KRTAP4-7, LBR, LDAH, LGALS3BP, LGMN, LINC00474, LINC00837, LOC100093698,
LOC100127886, LOC100505960, LOC1720, MAGEB3, MAP2K7, MC3R, MCF2L2, MDFI, MFSD6, MGC2889, MIP, MIR622, MMP14, MORC1, MRE11, MRPS14, MRPS2, MSH4, MTNR1B, MTPAP, MYBBP1A, N4BP2L2-IT2, NAG18, NDUFAF5, NECTIN3,
NEK3, NIN, NIT1, NME3, NOL10, NOL6, NOP56, NPHP1, NPHS1, NR2E3, NR2F6, NSD1, NSUN7, NT5DC2, NT5DC3, OPA3, OR11A1, OR1A1, OR2J2, OR2W1, OR3A1, OR7E19P, OR7E24, P2RY1, P3H1,
PAF1, PARD6A, PBOV1, PCDH11X, PCDH11Y, PCDHGB6, PCK2, PCSK6, PDC, PDE6C, PEX10, PFDN1, PFKFB3, PGAP6, PIN1, POU1F1, PPBPP2, PPP1R3A, PRKCI, PRR16, PRR3, PTPRJ, PURG, RAB21, RAB40A,
RAB9BP1, RAD21L1, RAD51B, RALGAPB, RARS2, RFPL1, RNASEH2B, RNF32, RNFT1, ROBO4, RPE65, RPL18, RPS27, RPS3, RPS6KA6, RPS7, RPSA, RPUSD2, RUFY3, SAP18, SBNO1, SEL1L, SEPHS1, SERPINI2, SGF29,
SGSM2, SKIC3, SLC18A1, SLC19A4P, SLC25A30, SLC2A4, SLC35B1, SLC39A1, SLC67A2, SMO, SOX30, SPAG16, SPICE1, SPO11, STAMBPL1, STEEP1, STK39, SUPT16H, SUZ12, SYCP1, TAF5, TAS2R13, TAS2R9, TBC1D17, TBC1D2B,
THAP9, THOP1, THUMPD1, TIGD6, TLK2, TLL1, TMEM209, TMEM50B, TNKS2, TNPO2, TOP3A, TRAM2, TRGV5, TRO, TROAP, TTTY2, UBE3A, UPK1A, USH2A, USP27X, USP9X, VENTX, VIPR2, VPS33A, VPS45,
WASHC5, WDR73, XCR1, XPO4, ZFP2, ZFTRAF1, ZIC4, ZNF14, ZNF157, ZNF214, ZNF221, ZNF223, ZNF234, ZNF235, ZNF41, ZNF415, ZNF471, ZNF674, ZNF675, ZNF688, ZNF695, ZNF749, ZNF80, ZNF81, ZSCAN32

Set: MRGPRX1 knockdown 96h PC3
